GSE149075_1_v_5_foxa2_mouse
Mus musculus (genes given as human orthologs), Harmonizome dataset RummaGEO Gene Perturbation Signatures

rna seq wt gw3965 liver age 8 12 weeks vs rna seq foxa2 ko t09 liver age 8 12 weeks (RummaGEO, )

Study: GSE149075
Link: https://rummageo.com/term-search?q=GSE149075
Set type: gene perturbation
Association: gene-gene perturbation associations by differential expression of genes across RNA-seq samples from NCBI GEO
Measurement: gene expression by RNA-seq

Increased expression (44):
- ABLIM1 (actin binding LIM protein 1)
- ADAM11 (ADAM metallopeptidase domain 11)
- ADAMTS16 (ADAM metallopeptidase with thrombospondin type 1 motif 16)
- AGAP1 (ArfGAP with GTPase domain, ankyrin repeat and PH domain 1)
- APOA4 (apolipoprotein A4)
- ARHGAP24 (Rho GTPase activating protein 24)
- CEP55 (centrosomal protein 55)
- CHPF2 (chondroitin polymerizing factor 2)
- CRAT (carnitine O-acetyltransferase)
- CSAD (cysteine sulfinic acid decarboxylase)
- DDAH1 (dimethylarginine dimethylaminohydrolase 1)
- DNAH5 (dynein axonemal heavy chain 5)
- EDARADD (EDAR associated via death domain)
- ENTPD5 (ectonucleoside triphosphate diphosphohydrolase 5)
- FAM149A (family with sequence similarity 149 member A)
- FEZ2 (fasciculation and elongation protein zeta 2)
- FOXJ2 (forkhead box J2)
- GGCX (gamma-glutamyl carboxylase)
- GM2A (ganglioside GM2 activator)
- GMNN (geminin DNA replication inhibitor)
- GSR (glutathione-disulfide reductase)
- INSIG2 (insulin induced gene 2)
- JUN (Jun proto-oncogene, AP-1 transcription factor subunit)
- KCTD9 (potassium channel tetramerization domain containing 9)
- LAMA1 (laminin subunit alpha 1)
- LPCAT3 (lysophosphatidylcholine acyltransferase 3)
- MAP3K14 (mitogen-activated protein kinase kinase kinase 14)
- MAP4K4 (mitogen-activated protein kinase kinase kinase kinase 4)
- MLXIPL (MLX interacting protein like)
- MSH2 (mutS homolog 2)
- PAPSS2 (3'-phosphoadenosine 5'-phosphosulfate synthase 2)
- PIWIL4 (piwi like RNA-mediated gene silencing 4)
- PKP1 (plakophilin 1)
- RGMA (repulsive guidance molecule BMP co-receptor a)
- SETDB1 (SET domain bifurcated histone lysine methyltransferase 1)
- SHMT1 (serine hydroxymethyltransferase 1)
- SLC4A10 (solute carrier family 4 member 10)
- SLC52A2 (solute carrier family 52 member 2)
- TMEM150A (transmembrane protein 150A)
- TMIGD1 (transmembrane and immunoglobulin domain containing 1)
- TNFSF15 (TNF superfamily member 15)
- UGT3A1 (UDP glycosyltransferase family 3 member A1)
- VPS37B (VPS37B subunit of ESCRT-I)
- ZMYM3 (zinc finger MYM-type containing 3)

Decreased expression (67):
ABCD4 ADRB3 ALAS2 ANG AP3M1 ARHGEF33 ASGR2 BRINP2 BTBD18 C1orf116 CCDC117 CCDC180 CELA1 CHD7 CHD9 CLU CPA2 DIRAS2 DNAI1 ENHO ERG28 FNDC11 FOXA2 GALNT18 GALNT4
GFM1 GHRL GIMD1 GPLD1 HAO1 HGFAC HLCS IFI30 IKBKE IL17RA JAM2 MAX MPND MTNR1B NHLRC4 PFKFB2 PPM1L RETREG1 RNASE4 RNF187 RPL3 SAA4 SCAMP1 SCARA5 SCPEP1
SERPINF2 SERPING1 SLC23A2 SLC26A4 SLC30A2 SLC46A3 SRI ST3GAL4 STEAP4 TFF3 THEM5 TMEM165 TMEM184C TMEM63A TNFRSF1A TP53INP2 ZNF445
